Gene list: Pharmacological Disruption Notch Complex GSE148228 1
Species: Homo sapiens
Database: Enrichr library RNAseq Automatic GEO Signatures Human
Study: GSE148228
Set type: genes differentially expressed between conditions of a GEO RNA-seq study

Up-regulated or higher (250):
GRK2, ZBTB8A, PDZK1, STK17A, SEC61A1, LPIN2, TBC1D22A, PI4K2A, GHR, IL17RA, AFF4, CHD9, FDXACB1, FBXO16, GOLGB1, RP1-34B20.21, PLAA, LRRC37A2, LMO4, TMEM39A, TRGV2, RNF24, HERPUD1, GARNL3, ISG20,
MYLIP, SPAG9, CDC6, FLRT1, NFXL1, PMAIP1, BEND6, CREBBP, MARF1, ZRANB3, YJU2B, NPIPB5, IL21R, PIK3C2A, BICD1, PDIA4, PGM2L1, SLC7A11, ITPR1, WNK1, GCLM, NEK1, IPO9, PHYH, TLN2,
TMEM132C, NFE2L1, CEBPG, ARID5B, LARP1B, PDXK, MICA, MAP1A, MT-ND4, BRD4, KAT7, SYNJ2, ARFGEF1, TRIP11, NBPF19, XAF1, NOG, SNX13, CEP85L, CDK5RAP2, ADPRHL1, JUN, CTD-3199J23.6, VPS53, TBC1D3I,
FBF1, H2BC5, OSBP, SUPT6H, RHPN1, MACO1, FNDC3A, HERC2, RFC1, GMPPB, MKLN1, ZFP36L1, ATP2B1, CREB3L2, RAB11FIP1, RP11-1070B7.1, PTPN6, SCAI, DUXAP9, AP000347.2, THAP3, DHX29, SLC3A2, BPTF, CNOT1,
SETX, TM9SF4, ZBTB43, SQLE, SPRY1, PHACTR4, VEGFA, MIA3, SLC48A1, RP11-291L22.9, RASGRP1, MIA2, EIF2AK3, DNAJC1, ETF1P2, PRRC2A, LRRFIP2, MYO5A, TYRO3, TNKS, PPP1R15A, RHOF, BSDC1, GIGYF1, C11orf96,
MFSD11, C21orf58, MLLT10, HIVEP2, GBF1, AFTPH, RAB39B, DUSP10, RNMT, GS1-393G12.13, TRIM38, RP11-804M7.1, RADIL, FOXO3, FYN, BRD2, R3HDM2, DNAJB9, SGPL1, FLNA, TRIM66, SNX27, CEP164, CCPG1, ZNF773,
ZSWIM6, LONP1, OPTN, ARHGAP39, ASB3, PLEKHM2, UBR4, TMEM106A, ING1, NFX1, NAV1, REXO1, ANKRD28, VEZT, ARK2N, CBLB, APCDD1, FICD, GOSR1, TAF1C, EPC1, PSME4, USP4, METTL21A, GON4L,
JAKMIP2, AAK1, CYTH2, USP47, SCFD1, BTG1, KDM5B, CEP290, RNF149, BCL9L, POGZ, DNAJC3, MED13, USO1, HDAC6, HMBOX1, NEU1, PPP2R3C, ZNF543, APPBP2, TTF1, HM13, HAUS5, KDM6A, LGALS8,
HSPA5, KLF6, SLC25A27, RSRC2, AP3D1, MED12L, RNF216, SMG1P3, NFKBIA, CCNL2, CDRT4, SEL1L, LINC03040, CHD2, GFPT1, HEXIM1, ATP6V0A2, TMX3, OSBPL3, HNRNPL, FAM107B, SERPINE1, ALG2, TIPARP, KDM2A,
ZNF106, GOLGA2, RRBP1, INO80, SAT1, GLG1, DDIT3, TM7SF2, PNPLA8, SLC33A1, PGGHG, CLUHP3, CBX4, HSD17B7P2, LURAP1, JMJD1C, RERE, KIAA1217, TIMM23B, ATF3, SESN2, CEP350, ARIH1, ARFGEF2, NBPF12

Down-regulated or lower (250):
HMGN5, NIFK, EIF4E, TFAM, CCDC138, RDH11, SLC25A3, RAN, LGALS12, RLIG1, NAXE, EIF4A1, ADAM33, COX7A2, NFE2, HDGF, CCR9, MCTS1, PYURF, NDUFB9, PTPMT1, PRICKLE4, MRPS23, ARHGAP30, PHF23,
TMEM126B, PIN4, SNRPE, ARLN, BEX1, TMLHE, FAM111B, NDUFA2, CPNE3, ZRANB2, UBE2V2, CMTM7, EID2, NME1, CKAP2, DDX5, IFT57, KIAA2013, POLR2D, B4GAT1, DBI, GTF3A, OBI1, RRM2, EIF4E2,
NDUFC2, ITM2A, RPL26L1, RHOU, CD63, CEP55, HNRNPAB, FUNDC2, IRF1, RPS27A, SKA2, ENDOD1, HMGCL, SUPT4H1, ZFP1, NDUFS5, CDK1, DNAJC9, CHCHD4, AADAT, RAB4A, RBIS, POLR3G, SLC39A6, GCSH,
MRPL51, DCTPP1, TXNDC17, AMD1, MRPL11, CASP3, NIP7, FGFR1OP2, TMEM223, AL592183.1, TIMM8A, CNBP, VDAC1, TMEM14B, RPS8, STMN1, COPS9, CUTA, SNRPD1, GLRX5, C9orf78, POLR3K, STOML2, GBP4, UQCC6,
UQCR10, NDUFC1, HMGB3, VBP1, SERF1B, HSPA14, CBX2, ALDH5A1, HINT1, BATF3, SNRPG, XRCC6, MEX3A, PCNP, TRIM8, YRDC, MTHFD2L, SSB, PFDN6, NAA50, RP11-420K14.2, ABRACL, NANP, FABP5, PET100,
BOLA3, NDN, CD2, CHML, MICOS10, HMGN3, TSPYL4, NDUFB6, PSME2, TRAF3, DCK, METTL5, HYPK, COA3, COX7B, GMNN, POMP, PSME1, NDUFA6, PXMP2, KPNA3, UQCRQ, MRPL20, NFKBIE, PRDX4,
BID, ITGB1BP1, AKAP11, SKP1, ATP5MJ, PSMD10, DCUN1D4, MRPS28, DEPDC5, OIP5, FAABTP, PGAM1, THOC7, JPT2, PGK1, PARK7, LAPTM4B, KIF9, PAIP2, SCO2, PACC1, HSPE1, TNFSF10, ELP5, CSTF3,
XKR9, ECE2, COX6B1, MAT2B, MYCBP, FBL, EBNA1BP2, MIX23, TRMT10C, KIAA1586, HMGN2, SSBP1, PPT1, HACD3, GIMAP4, IL27RA, RP1-152L7.5, CD3D, THAP12, UQCC5, CD59, MARCKSL1, POLR2L, UNG, SMIM11B,
GGH, CRIPT, PDE4D, SNRPC, LSM3, MED21, EIF1AX, ETFRF1, SUB1, RGS19, C19orf53, ARPC5, TMEM183A, ICMT, YWHAZ, BRI3BP, RPSA, GBP7, CENPW, BOLA2, ARL6IP5, HMGB1P5, GSKIP, MFNG, CBX3,
COX20, RHOH, FAM111A, TGIF2, CD3G, SNRPB2, BIRC5, FKBP7, SPAG16, GSPT2, PDCD5, ARMC10, SINHCAF, ZNF232, GINS2, LSM5, TIMM8B, CCNB1, HSBP1, TAF7, CNPY2, RPL24, UBL4A, COX5A, HMGB2
